Gene list: Irinotecan_COLO 205
Species: Homo sapiens
Database: Harmonizome dataset Tahoe Therapeutics Tahoe 100M Perturbation Atlas
Description: Irinotecan perturbation in COLO 205 cell line (Tahoe Therapeutics)
Set type: drug perturbation
Association: gene-drug perturbation associations by differential expression of gene following drug perturbation
Measurement: gene expression by RNA-seq

Increased expression (100):
- LMO7 (LIM domain 7)
- INTS6 (integrator complex subunit 6)
- DNAJC15 (DnaJ heat shock protein family (Hsp40) member C15)
- CYP3A5 (cytochrome P450 family 3 subfamily A member 5)
- SMAD3 (SMAD family member 3)
- AKAP13 (A-kinase anchoring protein 13)
- ANXA2 (annexin A2)
- ZSWIM6 (zinc finger SWIM-type containing 6)
- EFNB2 (ephrin B2)
- NFAT5 (nuclear factor of activated T cells 5)
- PLSCR2 (phospholipid scramblase 2)
- EXT1 (exostosin glycosyltransferase 1)
- HCN1 (hyperpolarization activated cyclic nucleotide gated potassium channel 1)
- MYO1E (myosin IE)
- AREG (amphiregulin)
- SIPA1L2 (signal induced proliferation associated 1 like 2)
- ERN1 (endoplasmic reticulum to nucleus signaling 1)
- LRCH1 (leucine rich repeats and calponin homology domain containing 1)
- KYNU (kynureninase)
- MCU (mitochondrial calcium uniporter)
- LCN2 (lipocalin 2)
- DST (dystonin)
- HSP90AA1 (heat shock protein 90 alpha family class A member 1)
- TOX3 (TOX high mobility group box family member 3)
- ELOF1 (elongation factor 1)
- SPTBN1 (spectrin beta, non-erythrocytic 1)
- HIVEP2 (HIVEP zinc finger 2)
- CTNNA1 (catenin alpha 1)
- C6orf132 (chromosome 6 open reading frame 132)
- GULP1 (GULP PTB domain containing engulfment adaptor 1)
- ERBIN (erbb2 interacting protein)
- DIP2B (DIP2 acetate--CoA ligase B (putative))
- TJP1 (tight junction protein 1)
- DIAPH1 (diaphanous related formin 1)
- ITGA2 (integrin subunit alpha 2)
- ALCAM (activated leukocyte cell adhesion molecule)
- FNIP2 (folliculin interacting protein 2)
- MYO5B (myosin VB)
- SP100 (SP100 nuclear body protein)
- NCEH1 (neutral cholesterol ester hydrolase 1)
- PDZD8 (PDZ domain containing 8)
- ARIH1 (ariadne RBR E3 ubiquitin protein ligase 1)
- CTBP2 (C-terminal binding protein 2)
- SHB (SH2 domain containing adaptor protein B)
- TNFRSF21 (TNF receptor superfamily member 21)
- PDLIM5 (PDZ and LIM domain 5)
- SIK3 (SIK family kinase 3)
- RBM47 (RNA binding motif protein 47)
- DSCAM (DS cell adhesion molecule)
- RFFL (ring finger and FYVE like domain containing E3 ubiquitin protein ligase)
- CRIM1 (cysteine rich transmembrane BMP regulator 1)
- SLC38A2 (solute carrier family 38 member 2)
- TMEM65 (transmembrane protein 65)
- MCL1 (MCL1 apoptosis regulator, BCL2 family member)
- VCL (vinculin)
- CATSPERB (catsper channel auxiliary subunit beta)
- RAPGEF2 (Rap guanine nucleotide exchange factor 2)
- ETV6 (ETS variant transcription factor 6)
- NABP1 (nucleic acid binding protein 1)
- MCTP1 (multiple C2 and transmembrane domain containing 1)
- YAP1 (Yes1 associated transcriptional regulator)
- PPP1R15A (protein phosphatase 1 regulatory subunit 15A)
- BCL2L1 (BCL2 like 1)
- DCBLD2 (discoidin, CUB and LCCL domain containing 2)
- BAIAP2L1 (BAR/IMD domain containing adaptor protein 2 like 1)
- ASPH (aspartate beta-hydroxylase)
- VMP1 (vacuole membrane protein 1)
- RPS6 (ribosomal protein S6)
- PITPNC1 (phosphatidylinositol transfer protein cytoplasmic 1)
- UBAP2 (ubiquitin associated protein 2)
- IFI6 (interferon alpha inducible protein 6)
- ZHX2 (zinc fingers and homeoboxes 2)
- TM4SF19 (transmembrane 4 L six family member 19)
- PERP (p53 apoptosis effector related to PMP22)
- ATP11A (ATPase phospholipid transporting 11A)
- MSI2 (musashi RNA binding protein 2)
- HKDC1 (hexokinase domain containing 1)
- RAB7A (RAB7A, member RAS oncogene family)
- DPP4 (dipeptidyl peptidase 4)
- HSP90AB1 (heat shock protein 90 alpha family class B member 1)
- GCLC (glutamate-cysteine ligase catalytic subunit)
- POF1B (POF1B actin binding protein)
- DNAJA1 (DnaJ heat shock protein family (Hsp40) member A1)
- RPS12 (ribosomal protein S12)
- SDCBP (syndecan binding protein)
- MGAT5 (alpha-1,6-mannosylglycoprotein 6-beta-N-acetylglucosaminyltransferase)
- SLC2A1 (solute carrier family 2 member 1)
- SLK (STE20 like kinase)
- APLP2 (amyloid beta precursor like protein 2)
- MAP7 (microtubule associated protein 7)
- MAP4K4 (mitogen-activated protein kinase kinase kinase kinase 4)
- FZR1 (fizzy and cell division cycle 20 related 1)
- PRSS22 (serine protease 22)
- TSC22D1 (TSC22 domain family member 1)
- CEMIP (cell migration inducing hyaluronidase 1)
- LAMB3 (laminin subunit beta 3)
- DUSP16 (dual specificity phosphatase 16)
- SDC4 (syndecan 4)
- ACTG1 (actin gamma 1)
- EIF3A (eukaryotic translation initiation factor 3 subunit A)

Decreased expression (100):
ZMYND8, HSPA5, HSP90B1, H1-0, SCD, MBNL2, TXNIP, ERO1A, P4HA1, BTBD9, RHOBTB3, RNF149, CANX, NDRG1, EGLN3, PDIA3, SPATA13, HLA-B, UBR2, PATJ, GFPT1, PGK1, SREBF2, SNTB1, AP3B1,
PTMA, GAPDH, PTEN, LYZ, PARP14, ZKSCAN1, P4HB, NCOR1, RNF43, TOP2A, ZMYM2, PLA2G2A, TPT1, NCKAP5, KDM3A, ABHD2, WDR45B, ACBD3, PTGR1, RAB11FIP1, EPSTI1, ZBTB20, HDLBP, NEDD9, NKD1,
TRIO, PCK1, RBM39, NPEPPS, SBF2, AHNAK, ATP2C2, TMEM62, FUT8, TTC3, DENND4C, CHST11, MKI67, ABLIM1, CALR, PDIA4, PRELID2, PTBP3, HLA-E, EPHB2, RRBP1, LOC112694756, CMIP, ELF3, COPB2,
SEC31A, TPM4, RAB1A, MUC20, NT5C3A, ARFGEF2, KLF6, STAT1, CMPK1, ESRP1, SEC24D, RBPJ, PARP4, NAMPT, GRK3, WASF2, NAALADL2, ERRFI1, XAF1, BIRC6, BRCA2, GNPDA1, SSH2, USP3, COG6
